Set: Genome-Wide Rna-Expression P53 Hepatocellular GSE151061 1
Species: Homo sapiens
Database: Enrichr library RNAseq Automatic GEO Signatures Human
Study: GSE151061
Set type: genes differentially expressed between conditions of a GEO RNA-seq study

Up-regulated or higher (250):
MRM3 CGN ALPP IPO4 APEX1 H2BC12L ELAC2 ALDH4A1 ABCB1 FAM222A PRMT1 RPL12 SLC25A5 PCSK9 NOTCH3 RPS2 GJB3 NPTX1 PKNOX2 AQP3 FSCN1 GINS2 ATP5F1B RPLP0 KIF20A
AC012314.3 NDUFC2-KCTD14 DDX49 DBI JUP KCNK5 RP11-618P17.4 TRIM28 NME1 RPL18A KRT8 RPS2P5 H2BC12 POLR1E AC012314.5 COTL1 HNRNPAB SLC5A6 PTMS MRPS24 PHB1 AP003419.11 METTL13 EIF1AXP1 PRKACA
HOXA7 HSPBP1 FUS ESRP2 FLNA PDLIM1 MRPS12 DAGLB CFL1 CTD-2311M21.2 ETNPPL FOXM1 LRR1 SLIT2 YBX1 C19orf53 MYL6 AMIGO3 AC012314.4 CYC1 PTRHD1 OR7E14P SRRT TUFM AL021546.6
HSPB1 PNPLA6 ALYREF HOXB6 DYNLL1 FGFR4 H2BC11 H3P6 NOP16 VARS1 SLC25A39 TNNC1 MCM4 RP11-762I7.5 GAL NME2 RPL18 EIF3K GRWD1 NR2F1 SLC39A1 RP11-529K1.3 AC012314.2 MTRNR2L8 ABCD1
CAPNS1 OVCA2 TMA7 UQCRC1 TUBB4B EXOSC4 NOC2L ELOF1 RPS28P7 SREBF1 EIF5A TAGLN2 SUSD2 LSS CCDC86 RP11-20I23.3 PGA4 RPL36 PEG10 DDN FDFT1 OSR2 RPS10 ALKBH2 HSD17B10
ZACN EBNA1BP2 TIMM13 RPL41 ACLY PRDX6 ATF5 PLA2G12AP1 ODC1 RPL10 EFEMP1 TENT5B RP11-500M8.7 DDX56 RPL8 RPL28 SLC4A2 RHOV EIF3C MCM5 QARS CDH5 DHCR7 FBL EBP
MRPL37 HAMP PRCC CORO1A RUVBL2 DHCR24 AC012314.6 NPR1 HPDL ATP5MC1 IDI1 ADAMTS1 GPATCH4 CDC6 AC008522.1 HOXA11 UCP2 HMGA1 MRTO4 CKB ST6GAL1 TNFSF10 RP11-77K12.1 DCTPP1 NSDHL
RPS5 SLFN12 CD34 ISL1 PSMB5 TIMM10 PSMB10 PIK3R3 NUP62 RHOG S100A4 RPS15 SREBF2 PSMB3 AC007192.4 GPR50 SCD ZNF703 CHRND POLR1G SRM POLR2F DHX37 ANKRD2 CD320
WRAP53 PRSS56 PPP1R10 MCM7 AKT1S1 UPK3B MAPRE2 RP11-234B24.6 CCT7 CENPO GGT5 PPIA RP11-566K11.2 PRKXP1 ATP5MF AC004057.1 IMPDH2 RP11-397E7.4 H3C4 DDX39A PSMC1P1 G6PD RPLP0P6 LPCAT3 ZNF584
MRPL38 CDC20 PEBP1 SLC43A2 DMAC2 SFN RPSA POLR2L TRAFD1 BYSL PTDSS1 ACAT2 U2AF2 NOSIP H2AZ1 FTSJ3 ORC1 H2AC7 TRAP1 SLC25A3 WFDC1 EHD1 FDPS AP1M2 AC012314.1

Down-regulated or lower (250):
ABCA1 ABCA8 ABLIM3 AC004231.7 AC026348.1 AC234582.1 AC234582.2 ADCYAP1R1 ADGRB1 AGT AIM2 AKR1C1 AKR1C2 AL358113.1 ALOX15B AMPD3 ANGPTL4 ANKZF1 ANO4 ANTXR2 ARFGEF3 ARHGEF37 ARNT2 ASNS ATP1A2
ATP8A2 B3GALT4 BACH1 BHLHE40 BMP7 BNIP3 BNIP3L BTBD8 C18orf32 CA9 CACNA1H CACNG6 CASP14 CBLB CCN5 CD163L1 CD33 CD53 CD68 CDCP1 CDH16 CDK18 CDRT4 CEACAM1 CEMIP
CFAP61 CFH CGB8 CH17-64J14.4 CLCA2 CLGN CLIC5 CMKLR2 COL17A1 COL4A4 COL6A1 COXFA4L2 CRLF2 CRYAB CSF2RB CST2 CST7 CTD-3214H19.16 CXCL8 CYP4F11 CYRIA DCN DCT DDO DDR2
DEFB103A DEFB103B DGKI DMBT1 DNAH6 DRD5P2 DUSP5P1 EDN2 EEF1A2 EHHADH ENO2 ERO1A FAM162A FGA FGB FGG FN1 FNDC4 FOLR3 FSCN2 FTH1 GABBR1 GBE1 GBP3 GCKR
GDF15 GGT1 GKN2 GPR173 GPRC5A GPX3 GTPBP2 HBE1 HID1 HILPDA HK2 HLA-K IFI16 IFI44 IGFBP1 IGFBP3 IGFL2 IGFN1 IGHA1 IGHA2 IGHG4 IL1B IL2RG INHBA INSIG2
IRS2 ITGB3 ITGB4 KCNMA1 KLHDC7B KRT16 KRT34 KRT81 LCN2 LOX LRP1 LTBP1 LUM MAP1B MARCO MCF2 MEGF6 MME MSH5-SAPCD1 MT1F MT1X MT2A MXI1 MYCT1 NAMPT
NAV1 NECAB2 NIBAN1 NKD2 NLRP1 NPPB NTS NUPR1 NXF3 NXPE2 ORAI3 P4HA2 PANX2 PAPPA2 PCDH1 PCED1B PDK1 PERM1 PFKFB4 PICALM PIM1 PKIB PLXNB3 PPDPFL PPFIA4
PPP2R2C PPP2R3A PPP2R5B PRR9 PSG2 PSG5 PSMD4P1 PTK6 PTPRN PTPRR RIMKLA RNF223 RORC RP11-443P15.2 RP11-496I2.5 RP11-555H23.1 RP11-61L23.2 RP11-666O2.5 RRAGD RTL1 S100A8 S100A9 SAMD11 SAMD9L SCARA5
SCOC SDC3 SEL1L3 SELENOP SERPINB2 SERPINB3 SERPINB4 SERPINE1 SERPING1 SHC2 SLC2A3 SLC7A11 SLITRK2 SLITRK6 SOS2 SP110 SPINK1 SPINK6 SPOCD1 SPRR2D STC1 STC2 STK32A SULT1C2 SUSD5
SYT7 TCAF2 TDO2 TFF2 TM4SF19 TMEM255B TMEM265 TMEM45A TMEM45B TMEM63C TPSG1 TREM1 TREML2 TRPV3 TTC39A TUBAL3 TXNIP UBC UBE2H UGT1A7 VEGFA VLDLR VPS13C YPEL2 ZDHHC1
